Organism: Homo sapiens
Source: Harmonizome dataset NIBR DRUG-seq U2OS MoA Box Gene Expression Profiles
Set type: drug perturbation
Association: gene-drug perturbation associations by differential expression of gene following drug perturbation
Measurement: gene expression by RNA-seq

Increased expression (4):
RPL31 IGFBP1 RPS13 RPL27A

Set: AA-43-TW35_10uM
Dose=10uM, 5-Methylurapidil, alpha1A-Adrenoceptor Antagonists targeting ADRA1B (Novartis, 5640)
Link: https://pubchem.ncbi.nlm.nih.gov/compound/5640
